YBX1 (DataSet_01_257)
Homo sapiens, KnockTF

Method: differential expression after knockdown or knockout of a transcription factor or cofactor; direction is not given

Most changed genes, in the source's order (500):
IRX5, CEMIP, KRT81, MMP1, TNFSF10, LRP3, LRIG1, MAFB, GDF15, PTGS2, MOCOS, TRIML2, BEX2, SOX4, RBPMS2, TMEM156, S100P, FOXA2, FOS, GADD45G, CA9, FOSB, CA2, DDIT3, ESAM,
OLFML2A, ADCY3, RARRES2, RND1, ID2, PELI2, CXADR, CDKN1B, ADAMTS1, MYH10, PELI1, SPINK4, KCNK1, SESN2, FAM133A, MIRLET7A1, TGM2, ATP5MK, TAGLN, AMPD1, G0S2, PABPC4L, DUSP28, ATF3, ALDH3A1,
DYM, IL32, CLIC6, KBTBD8, ARHGAP22, PTPRM, STMN3, RGS2, RASD1, ZNF503, TNFRSF10D, PRPH, MALL, FARS2, TRIB1, SNORD35B, SH3KBP1, RNU6ATAC, SORCS2, CPT1C, ZNF10, CTSH, AXIN2, CCND2, MYO5C,
MAMDC2, DHDH, SIPA1L2, LOXL4, FHOD3, LOC400027, PTPRF, ARHGEF5, SNAI1, GALNT18, SUMF1, RDH10, BACE2, MBP, MYLIP, ANXA8, FGD1, BRSK1, KIAA1217, KHDRBS3, CPEB4, MIR21, VWCE, TLN2, CEMIP2,
KRT86, SPDEF, TBL1X, DHRS11, SNORA14A, ATOSA, ZNF425, APOA1, BAMBI, STXBP2, DNAH2, VOPP1, MPP1, ADAMTS9, RGS4, CTDSPL, OVGP1, PUS3, SRGN, NNMT, RASGRP3, FAM24B, TSPAN13, SNORD95, AGR2,
ANOS1, TTC31, IER2, ELOVL6, NTN4, SLC44A1, NCK2, PELI3, CBX4, PRRT2, MANBA, MIDN, MOGS, SEMA4F, LOC338758, IL1RAPL1, NR2F1, EIF5, CHD2, TSC22D3, SELENON, NFIX, SLC25A23, SLC9A7, WDR13,
AKR1C3, ATP9B, AFAP1, EGR1, NR4A2, CNDP2, ITGA3, KLHL28, CTSK, TNFRSF1B, CSGALNACT2, STX8, COL6A3, SAA1, UTP14A, FGFR1OP2, LRRC61, NKRF, SEMA4D, LTB, CASK, KLF9, NAP1L5, VSIG2, WWC3,
RBM24, GTF2B, GADD45B, ME2, ASGR1, SLU7, ZNF140, TSPAN8, RNY5, SNORD84, GCNA, TMEM171, MRPS6, MYEOV, SCNM1, AKT1, CCDC81, POLA1, PLAT, NEUROG2, AP1S2, CCL26, IL11, WWC1, MED14,
PPM1D, HDC, STK40, GABARAPL1, MATN2, SLC2A3, THAP10, TBXAS1, LAMA2, EFHD2, CMTM7, LOC654433, KLF4, HELQ, CALB2, NUDCD3, MCOLN2, CFB, HDHD5, KLRC2, RNF144A, SNORD25, ACTR1B, ETFRF1, KHDC4,
ARSJ, AKIRIN2, ZNF175, APPBP2, CAMK2N2, IMPA2, MAP1LC3B, SMYD3, HPCAL1, EPB41L4A-AS1, ANKRD37, STRBP, GSTM5, PROM2, ADM2, HEY1, C2CD2, WDR72, PODXL, SNHG12, PAM, SNORD55, NOCT, VSTM2L, MAPKAPK3,
CPT2, GDF9, STX11, FBP1, PLXNA1, CXXC4, ZNF468, SLC25A15, SNORD16, GFPT2, RNF144B, PIGU, UBFD1, ZFAND3, ITGB2, EREG, TSPAN9, ECHDC2, IP6K2, GRAMD4, DYSF, SNORD31, IDH2, YBX1, NEK6,
SERPINI1, PSMG4, RASD2, GSN, KLF5, EPHA4, PLAAT4, RAP1GAP, SNORA7B, TRPM4, HCLS1, TRAM2, CCDC3, OSR2, ITPR3, BIN1, SH3GLB2, CD82, MOSPD1, CRABP2, MDP1, CPE, MBIP, TTYH3, SLC3A2,
KISS1, UBE2E2, SNORD69, AHCY, CXCL2, ASAP1, ALDH1A3, USP9X, PLEKHA4, CPD, SLC27A1, RNF44, HLA-DMB, CRYL1, FBXW4, IRS2, MAP3K8, CHAF1B, TOB1, SNAI2, SLC43A3, RECQL, ANKRA2, DENND2A, AURKAP1,
ZFAND2A, WDSUB1, CDKN2AIP, KCNE5, CX3CL1, ARNT2, TTC39C, PDE7B, ZNF212, EPCAM, NOAZFP, ADAT3, PAQR4, ITGA6, LRPAP1, PPP1R26, PEPD, PSMG1, CST7, TMEM131, NPAS2, IAH1, APOE, NFKBIZ, SPC25,
EVA1A, LMNB2, GEM, ZBTB10, RNASET2, EEF2K, EML4, COL5A1, P2RX6, RAB30, SLC25A36, ABL2, DBNL, HK1, EFEMP1, DENND2D, AZI2, PIP5K1C, ADAM8, CSRNP2, SNORD96A, LPL, EID3, ZFP36, KLF13,
IGF2R, POTEF, STIM1, TAPBP, LYRM1, CCDC92, TPBG, RXRA, MIR503HG, IQSEC1, GMDS, PAK6, RAB3IL1, MPRIP, GADD45A, LGTN, SLC66A3, GALNT12, SYF2, PDK3, NIBAN2, ADCK2, RHBDF2, RRAGD, ZBTB41,
CHST4, TRAFD1, ARL5B, CDO1, HS1BP3, UBA1, ZSCAN21, SOCS4, ENO3, INPP4B, HIPK2, SCG2, WT1, TCFL5, NRBF2, NUPR1, ENTPD6, PDIA6, NUP58, PHGDH, GMPR, PRKCD, NT5DC2, CTPS2, PYM1,
SLC7A5, ZSCAN32, HSF2BP, KCNIP3, ARID5B, SNORA64, FAM171A1, TMEM163, ZNF670, NFIA, ASAP2, HDAC6, COLGALT1, BRI3, PLK2, TERF2IP, JPH1, ADAMTS6, MAPK13, FUT8, PECR, RIOK2, CYP1A1, IL1R1, ZPLD1,
EVI5L, TKT, MLEC, RAB33B, LOC401588, ZP3, PSEN2, RAB40B, SLC66A2, RBBP7, IFT20, DPP3, HS3ST1, SMS, ARL14, SNHG5, ARRDC3, DNAJB9, REM2, IRF7, TRIM8, CHST15, AFG3L2, CAPN2, EVL,
MAFF, CCNL1, TTL, RAC2, USP38, TWF1, MICAL2, TMEM158, BMPR2, PDIA5, CYP4V2, TMEM88, CABLES1, DYNLT2B, GPI, TMX3, GPC1, ROR1, SLC36A1, SERPINB6, COMTD1, FRZB, ANXA4, HMOX2, DTD1
